# valproic acid-6181

Organism: Homo sapiens
Source: Harmonizome dataset CMAP Signatures of Differentially Expressed Genes for Small Molecules
Set type: small molecule perturbation
Association: gene-small molecule associations by differential expression of gene following small molecule perturbation
Measurement: gene expression by microarray

Increased expression (99):
ACTC1 ACTN2 ACVR1B ADGRL3 ANGPT4 ASTN1 BCAS1 BMP7 BRS3 CASP10 CCDC57 CCL27 CD59 CD6 CDC25C CELF3 CFHR4 CGA CHRNA6 CKMT2 CNNM2 COL1A1 COL8A1 CRB1 CRYBG2
CYP7B1 DAB2 EFNA3 EHMT1 EPS8L1 ESR1 ETNK2 EXPH5 FBXL18 FGFR3 FMO5 FZR1 GGA3 GJA8 GPR107 GPX2 GRIK2 GSTT1 GUCY1A2 H2BC15 HAB1 HOXA10 IFIT5 IL23A KCNJ5
KCNN1 KDM4B KRT81 LHPP LIMD1 LINC03124 LOXL3 MARCKS MPDZ NCAN NDNF NGB NKX3-1 NOX1 NR4A2 OGT OR10H1 OXCT2 PAFAH2 PALLD PAPPA2 PCLO PDCD6 PEX11A PHC3
PIWIL1 PLEKHA6 PRKACG PROX1 QTMAN RAB3D RAPGEF5 RBM19 RORA RPS4Y1 RTEL1 SDC1 SEL1L SERPINA5 SERPINB13 SEZ6L2 SLC16A4 SLC2A11 SLC7A8 TAGLN3 TCF20 TP63 TUBG2 VASH2

Decreased expression (100):
- STX17 (syntaxin 17)
- SETD1A (SET domain containing 1A, histone lysine methyltransferase)
- MOCOS (molybdenum cofactor sulfurase)
- SLC15A3 (solute carrier family 15 member 3)
- ZNF76 (zinc finger protein 76)
- DNMBP (dynamin binding protein)
- BTBD18 (BTB domain containing 18)
- SLC9A8 (solute carrier family 9 member A8)
- TINF2 (TERF1 interacting nuclear factor 2)
- LRRK1 (leucine rich repeat kinase 1)
- WDR62 (WD repeat domain 62)
- C2CD2 (C2 calcium dependent domain containing 2)
- ACOX2 (acyl-CoA oxidase 2)
- ACTR8 (actin related protein 8)
- TEDC2 (tubulin epsilon and delta complex 2)
- PPP1R13B (protein phosphatase 1 regulatory subunit 13B)
- KDM7A (lysine demethylase 7A)
- PRSS12 (serine protease 12)
- ZNF696 (zinc finger protein 696)
- BTD (biotinidase)
- ZNF428 (zinc finger protein 428)
- CD320 (CD320 molecule)
- C11orf68 (chromosome 11 open reading frame 68)
- SPATA20 (spermatogenesis associated 20)
- MUM1
- SLC39A7 (solute carrier family 39 member 7)
- XAB2 (XPA binding protein 2)
- PHC1 (polyhomeotic homolog 1)
- MCOLN1 (mucolipin TRP cation channel 1)
- TERT (telomerase reverse transcriptase)
- KCNS1 (potassium voltage-gated channel modifier subfamily S member 1)
- MTMR12 (myotubularin related protein 12)
- LAMB3 (laminin subunit beta 3)
- TTPAL (alpha tocopherol transfer protein like)
- CCL4 (C-C motif chemokine ligand 4)
- AGT (angiotensinogen)
- EFL1 (elongation factor like GTPase 1)
- NDE1 (nudE neurodevelopment protein 1)
- IRX5 (iroquois homeobox 5)
- RETN (resistin)
- RPP25 (ribonuclease P/MRP subunit p25)
- EEF2KMT (eukaryotic elongation factor 2 lysine methyltransferase)
- SUSD6 (sushi domain containing 6)
- MYBBP1A (MYB binding protein 1a)
- TRAF1 (TNF receptor associated factor 1)
- MRAS (muscle RAS oncogene homolog)
- FURIN (furin, paired basic amino acid cleaving enzyme)
- CIAO3 (cytosolic iron-sulfur assembly component 3)
- TNNT1 (troponin T1, slow skeletal type)
- ZNF767P (zinc finger family member 767, pseudogene)
- SLC66A1 (solute carrier family 66 member 1)
- PLEKHM2 (pleckstrin homology and RUN domain containing M2)
- CLCN5 (Cl-/H+ antiporter 5)
- TRIM66 (tripartite motif containing 66)
- IFI44L (interferon induced protein 44 like)
- NRBP1 (nuclear receptor binding protein 1)
- SLC2A6 (solute carrier family 2 member 6)
- SMARCB1 (SWI/SNF related BAF chromatin remodeling complex subunit B1)
- TOR4A (torsin family 4 member A)
- ARFGAP1 (ARF GTPase activating protein 1)
- EXD3 (exonuclease 3'-5' domain containing 3)
- ARID3B (AT-rich interaction domain 3B)
- INO80D (INO80 complex subunit D)
- THBS4 (thrombospondin 4)
- ALG12 (ALG12 alpha-1,6-mannosyltransferase)
- RELB (RELB proto-oncogene, NF-kB subunit)
- ACP6 (acid phosphatase 6, lysophosphatidic)
- NPFFR1 (neuropeptide FF receptor 1)
- CDKN1A (cyclin dependent kinase inhibitor 1A)
- THRAP3 (thyroid hormone receptor associated protein 3)
- CHMP7 (charged multivesicular body protein 7)
- ACTR3B (actin related protein 3B)
- ECH1 (enoyl-CoA hydratase 1)
- TMEM209 (transmembrane protein 209)
- ZNF408 (zinc finger protein 408)
- H2BC9 (H2B clustered histone 9)
- ACP5 (acid phosphatase 5, tartrate resistant)
- TNFRSF8 (TNF receptor superfamily member 8)
- USB1 (U6 snRNA biogenesis phosphodiesterase 1)
- CHRNB2 (cholinergic receptor nicotinic beta 2 subunit)
- ZNF701 (zinc finger protein 701)
- CTSO (cathepsin O)
- ALS2CL (ALS2 C-terminal like)
- PDE12 (phosphodiesterase 12)
- FAM222B (family with sequence similarity 222 member B)
- TGFBR3 (transforming growth factor beta receptor 3)
- FRMD1 (FERM domain containing 1)
- RAB33A (RAB33A, member RAS oncogene family)
- MUL1 (mitochondrial E3 ubiquitin protein ligase 1)
- RWDD2A (RWD domain containing 2A)
- PPIP5K1 (diphosphoinositol pentakisphosphate kinase 1)
- KIAA0319L (KIAA0319 like)
- TWSG1 (twisted gastrulation BMP signaling modulator 1)
- CTSV (cathepsin V)
- DYM (dymeclin)
- AGPAT3 (1-acylglycerol-3-phosphate O-acyltransferase 3)
- RHBDF1 (rhomboid 5 homolog 1)
- PPP1R3C (protein phosphatase 1 regulatory subunit 3C)
- RPAP1 (RNA polymerase II associated protein 1)
- PYGB (glycogen phosphorylase B)
